Gene list: GSE242290 3 V 4 GLUTATHIONE HUMAN
Species: Homo sapiens
Database: Enrichr library RummaGEO DrugPerturbations 2025
Study: GSE242290
Set type: genes differentially expressed after treatment with a drug or compound
Resource: https://rummageo.com/

Up-regulated or higher (20):
- FUZ (fuzzy planar cell polarity protein)
- BMP7 (bone morphogenetic protein 7)
- FZD10 (frizzled class receptor 10)
- MLH1 (mutL homolog 1)
- SLC16A3 (solute carrier family 16 member 3)
- COL24A1 (collagen type XXIV alpha 1 chain)
- CACNA1E (calcium voltage-gated channel subunit alpha1 E)
- OVCH2 (ovochymase 2)
- LAMC3 (laminin subunit gamma 3)
- ZFP90 (ZFP90 zinc finger protein)
- VSIG1 (V-set and immunoglobulin domain containing 1)
- PLAAT5 (phospholipase A and acyltransferase 5)
- CFAP20DC (CFAP20 domain containing)
- ADAD2 (adenosine deaminase domain containing 2)
- HAND2 (heart and neural crest derivatives expressed 2)
- TSPAN12 (tetraspanin 12)
- CSRNP3 (cysteine and serine rich nuclear protein 3)
- FOXG1 (forkhead box G1)
- SLC1A6 (solute carrier family 1 member 6)
- PTN (pleiotrophin)

Down-regulated or lower (14):
FOLH1, ZIC1, PCDHB5, CGAS, CIDEB, NKX2-4, BARX1, STS, TAFA5, TAFA4, SLC18A3, TRIM6-TRIM34, VSNL1, ZNF329
